Gene set: CPC012 VCAP 24H-BRD-K28610502-10.0
Species: Homo sapiens
Database: Enrichr library LINCS L1000 Chem Pert
Set type: genes differentially expressed after treatment with a drug or compound
Resource: https://clue.io/

Up-regulated or higher (24):
ACTB, ADA, AKT1, C1QL1, CD4, CD55, CDKN2D, CEP164, CEP72, DCAF11, H2BC8, HTR3A, ITGBL1, MEIS3P1, NBR1, SCYL3, SRCAP, TNFRSF11B, ZNF783, ZNF787, ZNF79, ZNHIT2, ZNHIT3, ZNHIT6

Down-regulated or lower (12):
ARL1, BCR, CACNB1, CDC25A, CHD9, CRYBB1, DPY19L2P2, FKBP4, FOLH1, JMJD6, MROH9, MYL9
